Organism: Homo sapiens
Source: Enrichr library LINCS L1000 Chem Pert
Set type: genes differentially expressed after treatment with a drug or compound
Resource: https://clue.io/

Up-regulated or higher (107):
ABCF2, ADCK2, ADCY9, ADSL, AHCYL2, AMDHD2, ANGPT2, APOA1, APOC4, APOD, ASAP2, ATN1, ATP6V0A1, BCKDHB, BMP2, BRCA2, C2CD2L, CAPN10, CCDC7, CENPS, CEP68, CIB2, CLU, CMTM6, CNOT7,
COLGALT2, COPE, COPZ1, CPD, CST6, CTBP2, CYP1A2, DAPK1, DDX28, DDX31, DHX38, DICER1, DOCK2, DOCK9, DTX2, E2F1, ENSA, GHR, GPR85, GRID2, GSAP, GYG2, HGD, HNRNPA3, ID3,
ID4, IDH3B, IDH3G, IDS, IFNW1, IGF2R, IGFALS, IL12A, IQCC, ITGA2B, ITPR1, KAT8, KCNQ2, KIF22, KIFC3, KIR3DL1, KNL1, KRIT1, LGR4, MAP4K5, MAPKBP1, MAPRE3, MIA2, MTCL1, NOS2,
NPAS2, NR4A2, NR4A3, NTRK2, OCEL1, OPRM1, PAX4, PHC1, PIP, PIP4K2A, PNOC, PPP1R9A, PRLR, PRR16, PSMB4, PTMA, PTPRC, RADX, RTN3, SEC63, SH3BP5, SMNDC1, TANK, TBC1D1, TDRD3,
TM4SF1, TM9SF1, TMEM38B, TP53AIP1, WFDC8, ZBTB24, ZCCHC24

Down-regulated or lower (144):
- GGTLC2 (gamma-glutamyltransferase light chain 2)
- DLGAP5 (DLG associated protein 5)
- ATP2C1 (ATPase secretory pathway Ca2+ transporting 1)
- LPGAT1 (lysophosphatidylglycerol acyltransferase 1)
- DDX41 (DEAD-box helicase 41)
- NPC1 (NPC intracellular cholesterol transporter 1)
- DPEP1 (dipeptidase 1)
- SLC35A1 (solute carrier family 35 member A1)
- MOK (MOK protein kinase)
- ERAP1 (endoplasmic reticulum aminopeptidase 1)
- CDH1 (cadherin 1)
- KLHL21 (kelch like family member 21)
- HTATSF1 (HIV-1 Tat specific factor 1)
- IQGAP1 (IQ motif containing GTPase activating protein 1)
- PFKL (phosphofructokinase, liver type)
- APLP2 (amyloid beta precursor like protein 2)
- GOSR2 (golgi SNAP receptor complex member 2)
- DEGS1 (delta 4-desaturase, sphingolipid 1)
- GNPDA1 (glucosamine-6-phosphate deaminase 1)
- ARIH2 (ariadne RBR E3 ubiquitin protein ligase 2)
- HEG1 (heart development protein with EGF like domains 1)
- DNAAF2 (dynein axonemal assembly factor 2)
- CELF2 (CUGBP Elav-like family member 2)
- IPO13 (importin 13)
- NREP (neuronal regeneration related protein)
- ASGR1 (asialoglycoprotein receptor 1)
- GFER (growth factor, augmenter of liver regeneration)
- SGCB (sarcoglycan beta)
- CYP7B1 (cytochrome P450 family 7 subfamily B member 1)
- AURKB (aurora kinase B)
- STAT5B (signal transducer and activator of transcription 5B)
- ESR1 (estrogen receptor 1)
- MAP2K5 (mitogen-activated protein kinase kinase 5)
- ATP6AP2 (ATPase H+ transporting accessory protein 2)
- FLOT1 (flotillin 1)
- SORBS3 (sorbin and SH3 domain containing 3)
- APOBR (apolipoprotein B receptor)
- SPAG7 (sperm associated antigen 7)
- BACH1 (BTB domain and CNC homolog 1)
- KHDC4 (KH domain containing 4, pre-mRNA splicing factor)
- SLC19A4P (solute carrier family 19 member 4, pseudogene)
- HLA-B (major histocompatibility complex, class I, B)
- GNAS (GNAS complex locus)
- EGFR (epidermal growth factor receptor)
- RPL39L (ribosomal protein L39 like)
- GARRE1 (granule associated Rac and RHOG effector 1)
- ACHE (acetylcholinesterase (Yt blood group))
- CACNA1I (calcium voltage-gated channel subunit alpha1 I)
- FFAR3 (free fatty acid receptor 3)
- ARID3B (AT-rich interaction domain 3B)
- ATP8B4 (ATPase phospholipid transporting 8B4 (putative))
- ACAT1 (acetyl-CoA acetyltransferase 1)
- ICAM3 (intercellular adhesion molecule 3)
- EED (embryonic ectoderm development)
- MYRF (myelin regulatory factor)
- RALA (RAS like proto-oncogene A)
- C3 (complement C3)
- ATP6V1D (ATPase H+ transporting V1 subunit D)
- PSMD2 (proteasome 26S subunit ubiquitin receptor, non-ATPase 2)
- GNA12 (G protein subunit alpha 12)
- AJAP1 (adherens junctions associated protein 1)
- ESRRA (estrogen related receptor alpha)
- CROCC (ciliary rootlet coiled-coil, rootletin)
- CCNA1 (cyclin A1)
- C6orf62 (chromosome 6 open reading frame 62)
- AGK (acylglycerol kinase)
- DCBLD2 (discoidin, CUB and LCCL domain containing 2)
- NUP93 (nucleoporin 93)
- SQOR (sulfide quinone oxidoreductase)
- SLC52A1 (solute carrier family 52 member 1)
- HDGFL3 (HDGF like 3)
- FKBP4 (FKBP prolyl isomerase 4)
- TFDP1 (transcription factor Dp-1)
- TSPAN3 (tetraspanin 3)
- RXYLT1 (ribitol xylosyltransferase 1)
- ARHGAP25 (Rho GTPase activating protein 25)
- GPX7 (glutathione peroxidase 7)
- GINS3 (GINS complex subunit 3)
- NOSIP (nitric oxide synthase interacting protein)
- FAM174B (family with sequence similarity 174 member B)
- CA12 (carbonic anhydrase 12)
- ANGPTL2 (angiopoietin like 2)
- SESN1 (sestrin 1)
- ANXA5 (annexin A5)
- CPSF1 (cleavage and polyadenylation specific factor 1)
- ATPAF2 (ATP synthase mitochondrial F1 complex assembly factor 2)
- COPS7A (COP9 signalosome subunit 7A)
- HAND2 (heart and neural crest derivatives expressed 2)
- COL9A2 (collagen type IX alpha 2 chain)
- BCAN (brevican)
- PUM2 (pumilio RNA binding family member 2)
- OSGIN1 (oxidative stress induced growth inhibitor 1)
- CAMKK2 (calcium/calmodulin dependent protein kinase kinase 2)
- RPN1 (ribophorin I)
- BABAM2 (BRISC and BRCA1 A complex member 2)
- TUBB6 (tubulin beta 6 class V)
- CD7 (CD7 molecule)
- HROB (homologous recombination factor with OB-fold)
- GJB1 (gap junction protein beta 1)
- MELK (maternal embryonic leucine zipper kinase)
- ELF5 (E74 like ETS transcription factor 5)
- KLF9 (KLF transcription factor 9)
- CYP4A11 (cytochrome P450 family 4 subfamily A member 11)
- CISD1 (CDGSH iron sulfur domain 1)
- GOSR1 (golgi SNAP receptor complex member 1)
- CALU (calumenin)
- AICDA (activation induced cytidine deaminase)
- DDX19A (DEAD-box helicase 19A)
- PLSCR3 (phospholipid scramblase 3)
- ASB1 (ankyrin repeat and SOCS box containing 1)
- CCDC33 (coiled-coil domain containing 33)
- NUSAP1 (nucleolar and spindle associated protein 1)
- AQP3 (aquaporin 3 (Gill blood group))
- PLAAT1 (phospholipase A and acyltransferase 1)
- AQP4 (aquaporin 4)
- CUL4B (cullin 4B)
- LIPA (lipase A, lysosomal acid type)
- CCT8 (chaperonin containing TCP1 subunit 8)
- ARHGAP32 (Rho GTPase activating protein 32)
- GADD45A (growth arrest and DNA damage inducible alpha)
- RAC2 (Rac family small GTPase 2)
- ADORA1 (adenosine A1 receptor)
- GPR31 (G protein-coupled receptor 31)
- ZNF586 (zinc finger protein 586)
- CTRL (chymotrypsin like)
- GPR161 (G protein-coupled receptor 161)
- ARHGAP28 (Rho GTPase activating protein 28)
- DMAC2L (distal membrane arm assembly component 2 like)
- ARSL (arylsulfatase L)
- BTG3 (BTG anti-proliferation factor 3)
- EDNRB (endothelin receptor type B)
- CEP112 (centrosomal protein 112)
- IGHM (immunoglobulin heavy constant mu)
- ANKRD36BP2 (ankyrin repeat domain 36B pseudogene 2)
- CYLD (CYLD lysine 63 deubiquitinase)
- FDFT1 (farnesyl-diphosphate farnesyltransferase 1)
- JMJD6 (jumonji domain containing 6, arginine demethylase and lysine hydroxylase)
- METRN (meteorin, glial cell differentiation regulator)
- PPP1R17 (protein phosphatase 1 regulatory subunit 17)
- CAT (catalase)
- CNDP2 (carnosine dipeptidase 2)
- TSR3 (TSR3 ribosome maturation factor)
- BSPRY (B-box and SPRY domain containing)
- PCM1 (pericentriolar material 1)

Gene list: CPC006 MCF7 6H-ag14361-25.0
